Organism: Homo sapiens
Source: Harmonizome dataset Tahoe Therapeutics Tahoe 100M Perturbation Atlas
Set type: drug perturbation
Association: gene-drug perturbation associations by differential expression of gene following drug perturbation
Measurement: gene expression by RNA-seq

Increased expression (100):
AKAP12, SIPA1L1, HIVEP2, MAP4K4, HIPK2, SMAD3, ABTB2, PRELID2, GAREM1, MYC, INTS6, HMGA2, PPFIBP1, TFPI, EFNA5, NAV2, ABL2, IMMP2L, ATXN1, ZSWIM6, DCBLD2, MAGI2, MAML2, AADAC, LHFPL2,
RAD51B, ALCAM, RFFL, EPS8, PDLIM5, MYO10, ZNF638, NHS, KSR1, GALNT1, RHCG, TRIO, PELI1, TMTC2, SMYD3, TOP1, PALM2AKAP2, MED13, IL1R1, FNIP1, BACE2, NABP1, SLC44A1, ZCCHC7, MAGI3,
ASCC3, ERRFI1, KCNMA1, ZC3H12C, HIVEP3, ADAMTS14, GPHN, EXT1, IRAK2, FBXL13, LGALS12, WWOX, SIK3, VMP1, MEIS1, ZBTB38, HDAC9, SAMD4A, LAMC1, CCSER1, DSCAM, NEBL, OS9, KLF6, USP53,
AUTS2, ERN1, EIF4G3, DOCK4, H1-0, LOXL2, LARP4B, NTN4, FNDC3A, SPIDR, MMAB, CD55, ATP2B1, TPST1, DUSP10, TGM2, VCL, TGFB2, STK38L, GFPT2, WWTR1, MAP3K4, APLP2, MTHFD2L, CRIM1

Decreased expression (100):
- VIM (vimentin)
- IGFBP3 (insulin like growth factor binding protein 3)
- TMSB10 (thymosin beta 10)
- FN1 (fibronectin 1)
- CXCL8 (C-X-C motif chemokine ligand 8)
- NAMPT (nicotinamide phosphoribosyltransferase)
- CAMK1D (calcium/calmodulin dependent protein kinase ID)
- CDH13 (cadherin 13)
- ITPR1 (inositol 1,4,5-trisphosphate receptor type 1)
- TFPI2 (tissue factor pathway inhibitor 2)
- DPYD (dihydropyrimidine dehydrogenase)
- ABCA1 (ATP binding cassette subfamily A member 1)
- MTSS1 (MTSS I-BAR domain containing 1)
- PCBP2 (poly(rC) binding protein 2)
- PTPN12 (protein tyrosine phosphatase non-receptor type 12)
- P4HB (prolyl 4-hydroxylase subunit beta)
- SCD (stearoyl-CoA desaturase)
- MEF2A (myocyte enhancer factor 2A)
- PTMA (prothymosin alpha)
- PDE4D (phosphodiesterase 4D)
- LRRFIP1 (LRR binding FLII interacting protein 1)
- PTGS2 (prostaglandin-endoperoxide synthase 2)
- STC1 (stanniocalcin 1)
- FTH1 (ferritin heavy chain 1)
- RBPJ (recombination signal binding protein for immunoglobulin kappa J region)
- ZMYND8 (zinc finger MYND-type containing 8)
- KDM2A (lysine demethylase 2A)
- WSB1 (WD repeat and SOCS box containing 1)
- S100A6 (S100 calcium binding protein A6)
- RICTOR (RPTOR independent companion of MTOR complex 2)
- APBB2 (amyloid beta precursor protein binding family B member 2)
- SERPINE2 (serpin family E member 2)
- OSMR (oncostatin M receptor)
- NRG1 (neuregulin 1)
- ANTXR2 (ANTXR cell adhesion molecule 2)
- SERPINE1 (serpin family E member 1)
- TMEM165 (transmembrane protein 165)
- PDIA3 (protein disulfide isomerase family A member 3)
- BTG1 (BTG anti-proliferation factor 1)
- EIF1 (eukaryotic translation initiation factor 1)
- TIMP1 (TIMP metallopeptidase inhibitor 1)
- GAPDH (glyceraldehyde-3-phosphate dehydrogenase)
- USP34 (ubiquitin specific peptidase 34)
- RPL35A (ribosomal protein L35a)
- FTL (ferritin light chain)
- MECOM (MDS1 and EVI1 complex locus)
- ADAMTS6 (ADAM metallopeptidase with thrombospondin type 1 motif 6)
- SDK1 (sidekick cell adhesion molecule 1)
- ETV6 (ETS variant transcription factor 6)
- MRPS6 (mitochondrial ribosomal protein S6)
- ANK3 (ankyrin 3)
- POTEF (POTE ankyrin domain family member F)
- FNBP1 (formin binding protein 1)
- PRR16 (proline rich 16)
- LOX (lysyl oxidase)
- ABCA6 (ATP binding cassette subfamily A member 6)
- TPM4 (tropomyosin 4)
- NAV3 (neuron navigator 3)
- PHLDA1 (pleckstrin homology like domain family A member 1)
- TRPS1 (transcriptional repressor GATA binding 1)
- CYP1B1 (cytochrome P450 family 1 subfamily B member 1)
- CLMP (CXADR like cell adhesion molecule)
- BMPR2 (bone morphogenetic protein receptor type 2)
- ERO1A (endoplasmic reticulum oxidoreductase 1 alpha)
- PTGIS (prostaglandin I2 synthase)
- SRGAP1 (SLIT-ROBO Rho GTPase activating protein 1)
- AKAP13 (A-kinase anchoring protein 13)
- EGR1 (early growth response 1)
- HSP90B1 (heat shock protein 90 beta family member 1)
- SREBF2 (sterol regulatory element binding transcription factor 2)
- RPS6 (ribosomal protein S6)
- SNX9 (sorting nexin 9)
- VRK2 (VRK serine/threonine kinase 2)
- B2M (beta-2-microglobulin)
- ENO1 (enolase 1)
- RPLP1 (ribosomal protein lateral stalk subunit P1)
- IL1B (interleukin 1 beta)
- VEGFA (vascular endothelial growth factor A)
- EDIL3 (EGF like and discoidin domains 3)
- RPS19 (ribosomal protein S19)
- RAP1B (RAP1B, member of RAS oncogene family)
- EEF2 (eukaryotic translation elongation factor 2)
- RALA (RAS like proto-oncogene A)
- SGIP1 (SH3GL interacting endocytic adaptor 1)
- HSPA5 (heat shock protein family A (Hsp70) member 5)
- RAB27B (RAB27B, member RAS oncogene family)
- CYP51A1 (cytochrome P450 family 51 subfamily A member 1)
- KMT2E (lysine methyltransferase 2E (inactive))
- KTN1 (kinectin 1)
- RAI14 (retinoic acid induced 14)
- RASSF8 (Ras association domain family member 8)
- ZFP36L1 (ZFP36 like 1 zinc finger CCCH-type)
- HMGCS1 (3-hydroxy-3-methylglutaryl-CoA synthase 1)
- PRRX1 (paired related homeobox 1)
- BTBD9 (BTB domain containing 9)
- TMSB4X (thymosin beta 4 X-linked)
- DDIT3 (DNA damage inducible transcript 3)
- GRB10 (growth factor receptor bound protein 10)
- BMERB1 (bMERB domain containing 1)
- ITGB3 (integrin subunit beta 3)

Gene set: Sinomenine_NCI-H1792
Sinomenine perturbation in NCI-H1792 cell line (Tahoe Therapeutics)
